Set: CLIC4
Organism: Homo sapiens
Source: Harmonizome dataset LINCS L1000 CMAP CRISPR Knockout Consensus Signatures
Set type: gene perturbation
Association: gene-gene associations by differential expression of gene A following perturbation of gene B
Measurement: gene expression by L1000 assay
chloride intracellular channel 4. Chloride channels are a diverse group of proteins that regulate fundamental cellular processes including stabilization of cell membrane potential, transepithelial transport, maintenance of intracellular pH, and regulation of cell volume. Chloride intracellular channel 4 (CLIC4) protein, encoded by the CLIC4 gene, is a member of the p64 family; the gene is expressed in many tissues and exhibits a intracellular vesicular pattern in Panc-1 cells (pancreatic cancer cells). [provided by RefSeq, Jul 2008] (NCBI Entrez Gene Database, 25932)
Link: https://ncbi.nlm.nih.gov/gene/25932

Increased expression (249):
TFPI2, TM4SF1, REEP5, CHAC1, SSBP2, MT1H, MCL1, MT1HL1, MAL, S100P, RSL1D1, EPCAM, MT2A, RGCC, RPS26, IL6ST, CDKN1A, ATF3, PITX3, EGR1, MT1F, RBMS1, ERAP2, PHLDA1, CCDC6,
DHRS2, MT1E, DLK1, HMOX1, CXCL8, SORL1, RELB, RGS4, NOLC1, MAP4K4, FOXO1, EIF5, HOMER1, CX3CL1, HSPD1, INHBB, GOLT1B, TFPI, BAALC, KLF10, FOXD1, CLDN10, F2RL1, CHMP1B, MT1X,
DEFB1, MT1G, EGR2, ZMAT3, SLC2A3, EDN1, CAPRIN1, TAGLN2, MRPL18, AKAP12, RANBP9, JPT1, VDAC2, DAZAP2, NPM1, PIGP, CD55, POLDIP2, ACTA2, FXYD5, AOC1, FOLR1, HACD3, PEG10, KLF6,
MFAP3L, SLPI, DIRAS3, HOPX, ZBTB10, CD52, S100A10, MAGEA3, ADIRF, RFTN1, CYTIP, PPBP, ICAM3, TOX, ATF4, PWP1, TSC22D1, RGS13, PLK1, YIPF5, EIF1, PMAIP1, SGCE, KLK10, NPR3,
TSPAN8, C5AR1, CAST, UQCRC2, PREPL, SMAGP, RIPK2, FBXO11, AQP3, ADD3, CCN2, MTMR2, C7, PTGER2, RAD23B, PPP1R16B, ADM, SCEL, HEY1, BTG1, GPX7, LMO2, PROM1, EIF2S3, JAM2,
TSPAN31, GSTP1, SLC38A2, NMD3, EPAS1, EFEMP1, LY75, ABCA8, NCBP2, GOT1, LRRN3, EIF2S2, GIMAP6, NFKBIA, KLF7, DDIT3, MALL, VNN1, HSPA1A, HOXA1, SKAP2, GNA13, DEPTOR, ETFB, TREM1,
ID3, COLEC11, IPO7, SLC18A1, CPT1A, PNO1, CRK, SPRR3, RCAN1, PPP1R15A, SERPINB2, TCP1, TSPAN7, EPB41L1, EIF3H, NRIP3, PSMA7, ZEB2, MAP1LC3B, FAR2, PRAME, TFDP2, ALDH3B1, SNX11, DDX21,
MMP19, S1PR1, SERINC3, HDDC2, NSA2, XIC, HAL, CTTN, EMP2, GAP43, TRAM1, ZNF207, WIF1, POU4F1, SERTAD2, DDX11, BGN, GUCY2C, S100A9, RAN, NCALD, BIRC3, GALNT14, OSBPL9, HSPA9,
CCT2, LPAR6, MAGEA1, ISG20, LYPLA1, CRABP2, BCAT1, ASNS, SERPINB1, CCR7, LGALSL, CTSA, SNHG32, AUP1, ARMCX3, RNF14, RGS16, KPNA4, AKIRIN1, PELI2, XRCC5, LARP1, HOXC10, ATP9A, MEF2C,
EN1, LIF, ACLY, MT1M, S100A8, FLRT3, PRSS21, FOSL1, ZFP36, SELL, ARID4A, TMBIM1, DYNLL1, LETMD1, EIF3M, THSD7A, EFNA1, ANGPT1, HTRA1, OLFML2A, MEG3, GNAS, CNN2, CHEK1

Decreased expression (249):
LYN RAPSN TBC1D9 FADS1 OLFM4 PLA2G2A DES SPOCK1 FIS1 CLIC4 RPS4Y1 TNC BCHE PDGFRL CD320 ZBTB18 ENO2 SPEN GCLC SERPINF1 C1S CFB GRIA2 GPX1 CDK19
PMP22 SCGB1D2 TFF3 SELENOP ASPN DACH1 CILP BCL11A TGM2 CROCCP2 NNMT IGFBP2 MS4A6A PCP4 SEPTIN10 DKFZP586I1420 CTSK ESR1 NTS PRDX2 ADAM9 ZNF395 CCND2 ALB MXRA5
DEGS1 NFE2L3 SVIL TST PPA2 COL4A5 CNN3 C1R GSDME WFDC2 KIAA0930 AXL CLCA1 ELOVL5 SERPING1 CNPY3 SETBP1 HMGCS1 SDC3 PLN DPM3 KANK2 PLOD2 TMEM158 FASN
ALDH4A1 SLC29A1 AZGP1 BEX1 ST6GALNAC2 PDLIM3 TUBA1A MBL2 ATP6V0E2 PRR7 KCND3 C3 MINPP1 AKR7A2 TPSAB1 CST3 ABL1 IFI6 KIF1B LGR5 DST KDM5D GSAP DNAJB6 FGL2
AVL9 SLC26A2 PTPRD NAT1 CDH3 RTN2 CXCR4 SUB1 MELK IDO1 MBOAT7 ADCY1 SPON2 AKR1B10 MMP2 MYB DSE APOD SH3BGRL FZD2 RTN1 ACSL1 TFF1 CLU H2AX
CHN2 FBLN1 SKP2 ZEB1 GAS1 CES1 HYOU1 EPHB2 LSS AP5M1 MERTK TBX3 C1QTNF3 GREM1 CXCL9 ALDH1A1 HNRNPL EMP3 LUM NOTCH2NLA NINJ2 MMP1 NRIP1 TRAF5 ZNF318
HLA-DQA1 MFAP2 MCUB PLA2G7 CKAP4 SGMS1 MLLT3 CYP1B1 GPNMB CPVL ACTG2 CXCL10 RERE LGALS1 REG3A AGPAT5 NXN AKT1 TGFBI PPP3CB MTCL1 MFAP5 CXCL11 REG1A PAXIP1
PSRC1 ABCC10 KCTD14 TMPRSS4 CELSR2 PALLD SLC27A3 PRUNE2 TARDBP APOC2 EIF1AY LYST ABCB6 LY6E GMPR NPM3 FSTL1 LMNB2 RAB38 NPTN ASRGL1 TMSB15A ARID1A PDLIM7 NEO1
DPYSL2 HOMER3 MEIS1 COG2 HYI LRIG1 CAVIN3 ALDH2 GNA11 NCAPD3 TSEN2 NOVA1 ADAMDEC1 DEFA5 DLGAP5 CD209 HP MMP7 NIPSNAP2 MFAP4 PTP4A3 RARRES1 TCF4 ATP11B ATP6V0A1
CHST12 SLC39A6 FNBP1 CAAP1 ATP10D CALD1 ZMIZ2 ELP1 ITIH2 FCER1G PDIA4 CCNF DHCR24 SMTN ZNF274 ABHD6 INSM1 LTBP2 CETN2 LPCAT1 CREG1 GATA3 UBR2 MKNK1
